Gene list: CB-68-HM58_10uM
Species: Homo sapiens
Database: Harmonizome dataset NIBR DRUG-seq U2OS MoA Box Gene Expression Profiles
Description: Dose=10uM (Novartis)
Set type: drug perturbation
Association: gene-drug perturbation associations by differential expression of gene following drug perturbation
Measurement: gene expression by RNA-seq

Increased expression (21):
RPS18, NDUFB11, FAU, SPATC1L, KRT17, UBA52, SSR4, RPL18A, LGALS1, COX7A2, S100A9, NDUFB7, IFITM3, NDUFA11, RPS5, RPL35, GSTP1, AURKAIP1, COX6A1, BLVRB, PHPT1

Decreased expression (1):
- HLA-B (major histocompatibility complex, class I, B)
